Set: CPC013 MCF7 6H-BRD-K19166598-10.0
Species: Homo sapiens
Database: Enrichr library LINCS L1000 Chem Pert
Set type: genes differentially expressed after treatment with a drug or compound
Resource: https://clue.io/

Up-regulated or higher (44):
CARMIL1, SYK, LOX, CACNG5, BHLHE40, TRIM13, CCL25, SMNDC1, IFNA2, EP400, SLC27A3, MBNL1, CDH3, AMDHD2, ADCY2, PLCE1, BAHCC1, KIF2A, CLDN7, CEP76, ASMTL, DSG2, CBFA2T2, EHD1, CACNG4,
CPD, BTBD2, PAX4, CASKIN2, CLTA, C2CD5, CPNE6, ACO2, LSM14A, FAIM, ADH5, ASPN, ASRGL1, PRKAR1A, GRID2, ERLIN1, CDHR1, FAM234B, GDI2

Down-regulated or lower (18):
AFM, ABCC6, TUBB6, DDO, BSPRY, KCNJ16, IGHM, ACAA1, PIN1, MTCL1, ATP8B2, DPP6, PLEKHH3, ALDOA, PPP1R17, AP1M2, KRT31, ASGR1
